Set: Truncating Myof Limb-Girdle Muscular GSE119027 1
Species: Homo sapiens
Database: Enrichr library RNAseq Automatic GEO Signatures Human
Study: GSE119027
Set type: genes differentially expressed between conditions of a GEO RNA-seq study

Up-regulated or higher (250):
ZBTB43, DYSF, ACSL4, NBPF20, THEMIS2, AMIGO2, ATRX, MSI2, CEP112, PDPN, IFFO2, ALMS1, CCDC186, KIF21A, MXRA5, KCNS3, RP11-244H3.4, NPPB, ZFY, RPS4Y1, RNF144A, BAZ2B, NIN, CAP2, BMS1P7,
PANK3, RP1-302G2.5, ZNF81, ILDR2, RP11-529K1.3, EFNB2, RBM24, MYH14, AMPH, UTY, PKP1, ADAM19, N4BP2, GDNF, PRKY, VWA1, BOD1L1, NLGN4Y, MRTFB, IGDCC4, C21orf91, NBPF19, PPP4R4, WNK1, FLG,
HS3ST3A1, TULP4, C1QTNF3, PAX8, ZFPM2, HOXC12, LARGE1, SLC2A3P1, HOXC11, RPSAP53, CH507-42P11.8, PDGFC, AL513122.1, RP11-449H3.3, CELF2, ZFP91-CNTF, PPP1R9A, MTCO2P22, DDX3Y, ZBED6, CRACD, SGCD, PALLD, POLA1, LDLRAD4,
CHST15, VANGL2, TENM4, LSM12P1, BX004987.1, ZNF711, AL034550.1, PDPR, TNS3, MPPED2, CHD9, TET2, USP9Y, AC093616.4, PLXDC1, CDKN1C, MARCHF1, DLG2, TTLL7, VPS13C, THBD, CNTN4, TXLNGY, CES1, ANKRD26,
DOCK9, ABC13-48559800H2.1, GRIP1, RP11-438J1.1, PEG3, AC096949.1, AOC3, QSER1, PLXDC2, TANC1, ITGB6, SKP2, ANKRD36C, GATM, AC145212.1, USP32P2, MED1, AC010547.9, APC, ANKRD36, EIF1AY, PCDHAC2, ERV3-1, BHLHE40, FILIP1L,
PRICKLE2, DDI2, TRIM14, PKNOX2, EPHB3, CTD-2410N18.5, RSU1P1, NRP2, PER3, FHL5, TRIM6-TRIM34, LRIG1, DENND5B, HOXD10, HOXC13, GTF2H2C, APCDD1, PRUNE2, CHN1, ZEB1, ALPK3, PAX7, HOXD11, AHNAK2, KDM5D,
MYO5A, AC090094.1, VASH2, AL513122.2, CHL1, ST6GAL2, MYCL, AGPS, KIF13B, ANK1, STARD9, TBX1, IGSF3, SYNE2, ARHGAP42, FGF11, FMN1, COL11A1, RGPD8, CTD-2331H12.8, SLC12A7, PTK7, GPATCH2L, BDP1, TCAF1P1,
TPSAB1, SACS, LY75-CD302, PRKCB, RGPD3, TMTC4, ADAM12, EPHA3, TPPP, TBC1D3E, CADM3, LIG4, RPS2P5, GNAO1, CCDC14, RELL1, GAS7, DOK3, JMJD1C, ADAMTS16, KCNA2, RP11-544M22.13, LAPTM5, PTPRD, SERPINA11,
KIAA0040, ACKR3, CH17-64J14.4, PCDHA11, AC068533.7, ZNF608, CTD-2192J16.17, EYA4, TMEM108, LYN, ASB5, CLIC6, ZEB2, BACH2, NPY1R, MDFI, ICE1, KCNH1, MYO7B, COL8A2, CAMK1D, AP000295.9, NSFP1, PROM1, RNASE1,
ENO1P4, ZBTB37, CKAP2, RP11-958N24.2, ENPP4, PGBD5, STK17B, SDK2, HOXC10, NEDD4, ZMYM2, KCNN3, ZNF714, UHRF1, TMCC3, CCDC88A, COL7A1, CCDC144BP, AC027682.1, FAM157A, NHSL3, FRMD5, TOM1L1, RP11-497H16.5, SIK1

Down-regulated or lower (250):
ABCA8, AC011043.1, AC016708.2, ACKR4, ADAP1, ADGRD1, ADGRG6, ADH1B, ADIRF, ADM, ADM2, AKAP12, AL589743.1, ALDH1A3, ALDH2, ANGPTL1, ANKRD37, AP2S1, ARHGEF4, ARPC1B, BAMBI, BMP6, BST1, C11orf68, C12orf57,
C17orf107, C1orf54, C1S, C6orf132, CACNB4, CAMK1, CCDC80, CCDC85B, CCN2, CCN3, CCN5, CD248, CD320, CD59, CDC42EP4, CDIPT, CEBPD, CFB, CFD, CHRNE, CLDN11, CLEC11A, CLEC3B, CMKLR2, COL16A1,
COMP, COPZ2, CORO2B, CPT1C, CRHBP, CST3, CSTA, CTC-575D19.1, CXCL2, DAP, DBNDD2, DEPTOR, DHRS3, DKK1, DOK1, DOK4, DOK5, DPM2, DPYSL2, DRAP1, DSP, DUXAP9, EBF1, EFEMP1, EMC7,
EMILIN2, EVA1A, F2RL2, FANK1, FBLN1, FBLN5, FCRLA, FHL2, FKBP11, FKBP9P1, FOXC1, FOXC2, FOXD1, FST, FXYD5, FZD7, GABARAPL1, GATA6, GDF5, GPRC5A, GRIN2D, GRK5, GSTT1, HLA-DRB5, HLA-H,
HMGA1, HOXA3, HOXA5, HOXD1, HOXD3, HOXD8, HSPB6, ICAM1, IER5L, IFI27, IFI30, IFI6, IFITM2, IFITM3, IGFBP4, IGFBP6, IGFBP7, IL33R, IL6, INPP5A, ITGBL1, JAK3, KCNK6, KCTD16, KLF4,
KRT14, KRT18, KRT19, KRT23, KRT7, KRT8, KRT8P18, LACC1, LARP6, LHX9, LURAP1L, LXN, LY6E, MAFF, MANSC1, MAP2K3, MAPK3, MARCHF4, MEDAG, MEIS2, MELTF, MFGE8, MGARP, MGP, MGST1,
MMP24OS, MOK, MRGPRF, MTCO1P53, MTHFD1L, MTND1P23, NBL1, NCKAP5, NCOA7, NFATC4, NGF, NPAS1, NPDC1, NPR3, NRXN3, NTN4, OAF, OLR1, OSR1, OSR2, OSTN, PDE1A, PDE1C, PDE5A, PDGFD,
PEAR1, PI16, PLAC9, PLAG1, PLEKHG4, PLPPR2, PNMA2, POSTN, PPP1R14A, PRAF2, PRDX4, PROCR, PRRX2, PRSS12, PRSS3, PSG4, PTGIS, PTGS1, PTPRH, PTX3, PYGB, QSOX1, RAB33A, RABAC1, RBPMS,
RDH10, RP11-109L13.1, RP11-330M2.4, RPL36AP15, RRAS, S1PR2, SCARA5, SCRG1, SDC4, SEMA5A, SERPINA3, SERPINE2, SERPING1, SERTAD1, SFRP4, SH2D4A, SIL1, SLC1A1, SLC1A5, SLC25A4, SLIT3, SNX25, SOD3, SRGN, SRM,
STING1, SVEP1, TBX5, TEK, TGFBR3, THSD4, TIMP1, TINAGL1, TM4SF1, TNFRSF11B, TNXA, TNXB, TRABD2B, TRH, TRNP1, TRPC4, TSPAN4, TWIST1, TWIST2, UPK3BL1, VEPH1, XPNPEP2, YIF1B, ZFAND2A, ZFP36L2
